# Associate Fibroblasts Large Oncosomes GSE87563 1

Organism: Homo sapiens
Source: Enrichr library RNAseq Automatic GEO Signatures Human
Set type: genes differentially expressed between conditions of a GEO RNA-seq study

Up-regulated or higher (250):
SERPINB2, HTR7, TPRA1, HACL2, DDX11L1, ASB5, TIPARP, GAS2L1, RAB11FIP5, PCDH10, TMEM178B, GTF2IRD2P1, CD320, APLP1, GSTP1, TMEM171, SLC27A4, SH2D5, EVA1B, NOTCH2, KIF13B, KRTAP2-3, PIP4K2C, ARFGEF3, BRAT1,
ZDHHC18, TBL3, AC007325.4, QPCTL, NOG, RP1-130H16.18, ID3, C8orf44-SGK3, NEB, ATP6V0B, FBXL5, GAS6, TM4SF20, IER3, PSG9, AMIGO2, PRSS23, FBXL16, KRT4, TMEM147, BHLHE40, RASA4B, RP13-582O9.6, SLC35E3, PCDHGB4,
KLF16, UPK1A, TP53I13, RPUSD1, BBLN, RRP12, L1CAM, EPGN, SLC25A4, TG, ZNF408, AP5Z1, PTGES3L-AARSD1, ENC1, RP5-1187M17.10, XXBAC-BPG246D15.9, ADCY4, LGR5, RP11-20I23.1, AMPD3, THEM6, SDF2L1, FAAP100, TPBG, NUS1P1,
SBF1, HK2, TSPAN8, SLC2A1, GLP2R, MFAP5, IHH, ENPP3, TVP23C-CDRT4, SH3RF1, PPP1R15A, EREG, LANCL3, NTN4, SLCO4A1, AC006116.27, COL4A3, GPRC5C, AC009237.8, PDLIM4, KNDC1, URGCP-MRPS24, TRAF3IP2, ABI3BP, PLA1A,
MINAR2, ACY1, CHPF, PALMD, CFAP410, SLC3A2, TONSL, SPHK2, NPDC1, CHPF2, PDLIM2, PCDHGA12, SYNGR2, ATP6AP1, INO80B-WBP1, OSGIN1, AMPD2, LA16C-306E5.2, TENM1, PLXNA2, PLEKHM1, RGS4, JAM2, SGK1, DNAJC6,
AKR1B1, OSR1, KLHL21, PYCR3, SVIL, RABAC1, H1-2, NUDT16L1, SYT14, STC2, PHOSPHO1, CLCN7, SLC9A7, PCDH9, NPAS1, ARHGEF4, UQCRFS1P1, PDLIM5, FAM53A, COL8A1, KRT33B, NCLN, CNNM1, GPR68, CSRNP1,
IRS2, MFAP3L, CD151, LACC1, MAP2K3, PADI1, KCNT2, TUFT1, SLC75A1, TANGO2, AURKAIP1, DAPK3, PCDHA10, STAT1, TLL2, SLC17A9, ATOSB, RPS28P7, HSPE1-MOB4, SPTBN2, PCSK1N, PLXNA1, MET, DYSF, LYPD6B,
TNFRSF10D, ITGA6, TATDN2P2, NOTCH3, RASSF7, FST, COL4A4, SPHK1, SYNM, SPRY4, ADAMTSL1, EME2, EEF1A1P5, PRKG2, H2BC21, MFSD2A, ALDH16A1, SRSF2, PLXDC2, IGHVII-30-43, ATOH8, KRT34, ZBTB45P2, UQCR11, ANKRD1,
OLFM1, KCTD5, COX6A1P2, DSP, PLEKHM1P1, ACHE, FAM43A, TPST2, TSPO, NPTX2, FBXO2, EEF1A2, RCAN1, SLC16A6, TST, NFATC4, EGFL7, ANGPTL4, NOL6, SLC5A3, JCAD, HAGHL, IGFBP7, RP11-574K11.31, H3P6,
GPER1, CTD-3214H19.4, NAP1L3, DYNC1I1, PSG5, ADAMTS14, DEXI, SRD5A2, PSG11, AK4, CTPS1, IGFBP2, H2BC12, SPRY2, RAB6B, ID1, MCRIP1, CYP1B1, BACE2, PNPLA2, APC2, ACKR4, CDHR1, MAPK8IP2, RTN1

Down-regulated or lower (250):
SORL1, SEMA4D, TGFBI, COL6A3, PLCL2, GFPT2, COLEC10, PRPF39, MDM2, CLDN11, ETAA1, EIF3E, LSAMP, MYBL1, HUNK, ASPM, LDB2, PTGIS, EYA1, RBMS3, MCOLN3, SERPING1, PPL, TRERF1, VAT1L,
LRIG3, MEIS1, PDLIM3, MXRA5, SRGAP2C, CLGN, ADA2, COLEC12, EBF3, PDE5A, CTSH, N4BP2, EPHA4, SECTM1, SFRP1, PCDHGB2, SMIM10, ARHGAP28, RAD52, PTGS1, TXNIP, CCDC69, C1orf226, DENND2A, FABP3,
RP11-466H18.1, PIM1, TNC, RAB8B, AC007192.4, ITGA8, PTGER2, SLC16A4, C1R, RALGPS2, RAP2B, TP53INP1, CCNG1, ACTA2, DTWD1, MAP3K12, MTSS1, CD109, TNXA, SNX5, FKBP5, ZNF337, PTN, ADAM33, GALNT13,
CD24, SESN1, MYLK, CCN3, MFHAS1, CCDC80, ADAMTS8, TMEM253, CYRIA, RP11-724O16.1, SCARA3, DPP4, KIF26B, CASP1, CCN4, RGS5, PPM1D, ATF1, TRMT9B, OSBPL3, TSGA13, IFI44L, FOXF2, RSRP1, BTG2,
PSIP1, PCOLCE, OMA1, GPRC5A, PLEKHA4, CMBL, ITGB3, WARS1, RP11-819M15.2, FXR1, CLDN23, MDK, GAS7, CC2D2A, PDE3B, GPC6, XAF1, SNCAIP, SENP7, SALL2, ZNF462, SERPINF1, DIO2, DCHS1, ADGRA2,
HECTD2, RORB, RARRES1, EPHA7, SCN2A, DPYSL2, PARM1, HLA-DMB, RP11-611O2.3, GAL3ST4, RARB, ACSS3, RESF1, PEG10, CEP85L, OLFML2A, EIF4HP1, APOBEC3C, PCDH18, MATN2, ZNF334, PLEKHG1, RSRC2, CNTN4, TIA1,
EPSTI1, FIBIN, NHSL2, MTUS1, CENATAC, ATP6V1G2, TCEAL7, PTBP2, ALCAM, MME, FOXP1, PSMB9, CCDC117, GPR37, ANLN, CES1, ZNF709, CXCL12, TRA2A, RBP1, AEBP1, BDKRB2, CD200, RPL12P28, TNFAIP8,
DNAJC22, MSANTD2, ARRDC3, BAG2, IFI16, ATP6V1G2-DDX39B, KIF20B, CTC-273B12.7, ROR2, NOS1AP, GOLGA6L4, LPAR3, TRANK1, ANO4, PARP9, RHOU, CFI, UQCRB, NRGN, TYMS, COX20P1, AR, PLCB1, RPL17-C18orf32, PPFIBP2,
LACTB2, FRMD4A, SKP2, PLEKHA6, PRKCI, CHN1, NR1H4, PBX1, CRABP2, MKNK2, MASP1, DIO3, SCN3A, PNMA2, SLC14A1, TMT1A, ARLN, NLGN1, LXN, ANKRD33B, KCNJ2, TSLP, BBS10, CHRM2, PPP2R2B,
DNAJC25-GNG10, IRF2, IFITM1, SRGAP2, FGF7, LAMA2, CYFIP2, DTX3L, CEBPD, ENPP1, PTEN, RNF214, DAB1, C1orf21, RP11-96O20.4, TAF9B, CEP162, RBM6, ZNF441, STMN2, ELOVL2, SAMD9, EEIG2, BCO2, GTF2E1

Study: GSE87563
